Gene set: Ferulic acid_RKO
Species: Homo sapiens
Database: Harmonizome dataset Tahoe Therapeutics Tahoe 100M Perturbation Atlas
Description: Ferulic acid perturbation in RKO cell line (Tahoe Therapeutics)
Set type: drug perturbation
Association: gene-drug perturbation associations by differential expression of gene following drug perturbation
Measurement: gene expression by RNA-seq

Increased expression (100):
ITGB1, EEF2, UBR5, RPL3, MYH9, NAV2, EEF1A1, UPP1, FLNA, BHLHE40, LOC112694756, PRRC2B, TXNRD1, NUP58, UAP1, IGF2BP2, SMTN, STC1, MCL1, ACTG1, CORO1C, MAST4, UBR4, NCKAP1, DHX15,
PSME4, ZFAND3, EIF3E, HNRNPA1, KMT2C, ASAP1, USP9X, SRRM2, ZEB1, FOSL1, ADAM17, IMMP2L, MKI67, ATP13A3, PKM, APP, PUM1, RAD21, PPP6R3, SPTAN1, ACTN1, SMYD3, RBM33, PRPF8, PRKDC,
VPS13B, PTK2, USP3, PRKRIP1, PRRC2A, PABPC1, YBX1, NONO, ARGLU1, EIF4A1, ECPAS, FAR1, HUWE1, FOXJ3, ZNF292, CAMTA1, WAC, KDM6A, PPP2R2A, KAT6A, RAD23B, TOMM34, RBM39, OGA, HELZ,
ACTR3, CSNK2A2, CAPRIN2, NFKBIZ, RBFOX2, MED27, EIF3H, ABI1, UBA1, EXT1, KMT2D, CCNY, ENTPD7, KDM3A, TPM3, EIF4B, NFAT5, UBA6, CNOT4, FHL2, CTNND1, CEP250, STK4, SET, WDR43

Decreased expression (100):
- MT2A (metallothionein 2A)
- HSPA5 (heat shock protein family A (Hsp70) member 5)
- SEMA3A (semaphorin 3A)
- RPS6 (ribosomal protein S6)
- HSP90B1 (heat shock protein 90 beta family member 1)
- DLC1 (DLC1 Rho GTPase activating protein)
- TPT1 (tumor protein, translationally-controlled 1)
- FRMD4A (FERM domain containing 4A)
- HDAC9 (histone deacetylase 9)
- IFI16 (interferon gamma inducible protein 16)
- HSP90AA1 (heat shock protein 90 alpha family class A member 1)
- FTL (ferritin light chain)
- ADAMTS6 (ADAM metallopeptidase with thrombospondin type 1 motif 6)
- ABL2 (ABL proto-oncogene 2, non-receptor tyrosine kinase)
- RPL35A (ribosomal protein L35a)
- ZNF438 (zinc finger protein 438)
- HERC4 (HECT and RLD domain containing E3 ubiquitin protein ligase 4)
- IARS1 (isoleucyl-tRNA synthetase 1)
- MMAB (metabolism of cobalamin associated B)
- RPLP1 (ribosomal protein lateral stalk subunit P1)
- NABP1 (nucleic acid binding protein 1)
- BNC2 (basonuclin zinc finger protein 2)
- NAP1L1 (nucleosome assembly protein 1 like 1)
- HSPD1 (heat shock protein family D (Hsp60) member 1)
- TTR (transthyretin)
- NAV3 (neuron navigator 3)
- RPS24 (ribosomal protein S24)
- PCNX4 (pecanex 4)
- RPLP2 (ribosomal protein lateral stalk subunit P2)
- FRMD6 (FERM domain containing 6)
- PTMA (prothymosin alpha)
- RPL7A (ribosomal protein L7a)
- TMSB10 (thymosin beta 10)
- KRR1 (KRR1 small subunit processome component)
- ZBTB20 (zinc finger and BTB domain containing 20)
- SP100 (SP100 nuclear body protein)
- HMGA2 (high mobility group AT-hook 2)
- RPL34 (ribosomal protein L34)
- MTDH (metadherin)
- RRBP1 (ribosome binding protein 1)
- TPM4 (tropomyosin 4)
- RPL9 (ribosomal protein L9)
- SUPT3H (SPT3 homolog, SAGA and STAGA complex component)
- RPS21 (ribosomal protein S21)
- RSL1D1 (ribosomal L1 domain containing 1)
- LARS1 (leucyl-tRNA synthetase 1)
- RPL31 (ribosomal protein L31)
- RPS19 (ribosomal protein S19)
- RPL12 (ribosomal protein L12)
- PBX3 (PBX homeobox 3)
- RAB7A (RAB7A, member RAS oncogene family)
- PDIA3 (protein disulfide isomerase family A member 3)
- ANKIB1 (ankyrin repeat and IBR domain containing 1)
- SSR3 (signal sequence receptor subunit 3)
- KTN1 (kinectin 1)
- SCD (stearoyl-CoA desaturase)
- RPS8 (ribosomal protein S8)
- RPS20 (ribosomal protein S20)
- OSBPL8 (oxysterol binding protein like 8)
- ALCAM (activated leukocyte cell adhesion molecule)
- RPS29 (ribosomal protein S29)
- GOLGA4 (golgin A4)
- CUX1 (cut like homeobox 1)
- TM4SF1 (transmembrane 4 L six family member 1)
- RPL37 (ribosomal protein L37)
- RPL8 (ribosomal protein L8)
- EIF2S2 (eukaryotic translation initiation factor 2 subunit beta)
- RPL35 (ribosomal protein L35)
- RPS27A (ribosomal protein S27a)
- MT1X (metallothionein 1X)
- RPS25 (ribosomal protein S25)
- JMJD1C (jumonji domain containing 1C)
- MTHFD1L (methylenetetrahydrofolate dehydrogenase (NADP+ dependent) 1 like)
- EIF4G3 (eukaryotic translation initiation factor 4 gamma 3)
- RPL4 (ribosomal protein L4)
- RPS2 (ribosomal protein S2)
- RPL19 (ribosomal protein L19)
- RASAL2 (RAS protein activator like 2)
- PITPNC1 (phosphatidylinositol transfer protein cytoplasmic 1)
- RPS16 (ribosomal protein S16)
- RBM25 (RNA binding motif protein 25)
- RPL28 (ribosomal protein L28)
- KPNB1 (karyopherin subunit beta 1)
- REV3L (REV3 like, DNA directed polymerase zeta catalytic subunit)
- SLC38A2 (solute carrier family 38 member 2)
- SIPA1L1 (signal induced proliferation associated 1 like 1)
- ZSWIM6 (zinc finger SWIM-type containing 6)
- RPS14 (ribosomal protein S14)
- FNIP1 (folliculin interacting protein 1)
- EIF1 (eukaryotic translation initiation factor 1)
- RBPJ (recombination signal binding protein for immunoglobulin kappa J region)
- RPL36A (ribosomal protein L36a)
- DEK (DEK proto-oncogene)
- RPL30 (ribosomal protein L30)
- AKAP12 (A-kinase anchoring protein 12)
- AKAP9 (A-kinase anchoring protein 9)
- CYP51A1 (cytochrome P450 family 51 subfamily A member 1)
- ARHGEF28 (Rho guanine nucleotide exchange factor 28)
- TTC3 (tetratricopeptide repeat domain 3)
- ZKSCAN1 (zinc finger with KRAB and SCAN domains 1)
